# GSE135352 6 V 1 NAPABUCASIN HUMAN

Organism: Homo sapiens
Source: Enrichr library RummaGEO DrugPerturbations 2025
Set type: genes differentially expressed after treatment with a drug or compound
Resource: https://rummageo.com/

Up-regulated or higher (21):
RAB3B, AFG2A, TRIB1, VWC2, RELL1, TXLNA, HERC1, RPRD2, ZC3HAV1L, AMMECR1L, SERINC5, TRRAP, KMT2A, DDX6, EVA1A, FOSB, KPNA6, SLC6A4, LARP1, IGF1R, AHNAK

Down-regulated or lower (26):
- ATP5PB (ATP synthase peripheral stalk-membrane subunit b)
- CALCR (calcitonin receptor)
- CCAR1 (cell division cycle and apoptosis regulator 1)
- CCDC43 (coiled-coil domain containing 43)
- CCT6A (chaperonin containing TCP1 subunit 6A)
- COX17 (cytochrome c oxidase copper chaperone COX17)
- F2RL1 (F2R like trypsin receptor 1)
- HLA-DRA (major histocompatibility complex, class II, DR alpha)
- HNRNPC (heterogeneous nuclear ribonucleoprotein C)
- IL16 (interleukin 16)
- METTL18 (methyltransferase 18, RPL3 N3(tau)-histidine)
- MRPL40 (mitochondrial ribosomal protein L40)
- MYL12B (myosin light chain 12B)
- NRIP1 (nuclear receptor interacting protein 1)
- NSA2 (NSA2 ribosome biogenesis factor)
- NUP107 (nucleoporin 107)
- OSR1 (odd-skipped related transcription factor 1)
- PDCD2 (programmed cell death 2)
- PFDN4 (prefoldin subunit 4)
- RBMX (RNA binding motif protein X-linked)
- RTL4 (retrotransposon Gag like 4)
- SLC4A9 (solute carrier family 4 member 9)
- SPAG7 (sperm associated antigen 7)
- ST13 (ST13 Hsp70 interacting protein)
- TXNIP (thioredoxin interacting protein)
- VTA1 (vesicle trafficking 1)

Study: GSE135352
